Gene list: Phalloidin-1 uM in DMSO-Rat-Primary rat hepatocytes-0.67d
Species: Rattus norvegicus
Database: Enrichr library DrugMatrix
Set type: genes differentially expressed in rat or human cells and tissues after a compound
Resource: https://ntp.niehs.nih.gov/drugmatrix/

Up-regulated or higher (283):
Rps20, Abcf2, Zfc3h1, Sorbs2, Rnf10, Lcp1, Klc1, Bzw1, Vdac2, Phlda3, Atf3, Emc10, Acta1, Nxt1, Icam1, Atp6ap2, Serpina3n, Fetub, Armcx3, Jup, Snw1, Tnip1, Ca3, Slc3a2, Serpina3c,
Fhl2, Tubb4b, Itih4, Med21, Rab21, Txndc12, Fam107b, Tmed9, Ostf1, Plekhb2, Ran, Stradb, Zeb1, Atp5mf, Psmc2, Cxcl9, Nomo1, Sult1e1, Ipo4, Slc39a4, Pgk1, Gstm1, Znrf1, Fabp4, Anxa2,
Ahcy, Hif1a, Tuba1b, Fermt2, Use1, Rab11fip5, Hnrnpk, Map2k5, Tpm4, Dsp, Dnajc3, Esam, C3, Ppif, Casp7, Fbxo7, Ubald1, Psmc1, Frk, Ccng1, Cnot10, Tgoln2, Cyp3a18, Gnai3, Gadd45a,
Rexo2, Rtcb, Sh3bgr, Uqcrh, Hip1r, Rpl10a, Hnrnpm, Adm, Cav1, Msrb1, Gpbp1, Naxd, Pts, Sorbs1, Rhoa, Lsr, Vmp1, Pon1, Rheb, Pitrm1, Eif4e2, Mgat3, Sqor, Tgm2, Slc2a1,
Cks2, Cops4, Gabarap, UGT1A6, Itgav, Smpd1, Slc25a3, Atp5mc2, Serpina3m, Acsl4, Odc1, Mst1, Oser1, Col4a1, Akr1a1, Uso1, Yars1, Arl2bp, Hspb8, Fam120a, Pdlim1, Psmd4, Rab6a, Eif3h, Anxa5,
Nr0b2, Pdlim5, Rab24, Nploc4, Kars1, Nupr1, Jtb, Cdv3l1, Dlat, Fkbp1a, Xpc, Lamp2, Ddx42, Ibsp, Lurap1l, Kmt2b, Bmp1, Apcs, Chmp5, Tes, Cacul1, Bsg, Apoa2, Bri3, Cfl1,
Serping1, Rps19, Bag3, Alb, LOC689601, Rack1, Tagln, Rps7-ps20, Rnf2, Ergic1, Fabp1, Tcp1, Ndel1, Ppp1cb, Clic4, Ppfibp1, Ilk, Mgat4b, Eif2s1, Psmb3, Wdfy1, Pttg1ip, Rnase4, Maml3, Cyp2e1,
Skap2, Acta2, Smad5, Calm2, Rad23b, Itgb1, Gstp1, Sparc, Cyp2a2, Ppp2cb, Rpsa, Ugp2, Fads3, Trex1, Gpat4, Clcc1, Mesd, Il1rap, Cyp3a23-3a1, Npc2, Araf, Pgam1, Zfp219, Lgals3, Cox7b,
Picalm, Spns1, Cdkn1a, C17h6orf62-ps1, Sdcbp, Dcakd, Cdr2, Map2k1, Wdr1, Havcr1, Aopep, Wdr12, Cd63, Litaf, Rpl12, Tmed10, Irak1, Capn15, Pls3, Klf6, Cyp2c11, Rps6, Bag2, Comt, Mrps18b,
Rsad2, Lypla2, Cr1l, Eif5b-ps1, Mbl1, Krcc1, Apoc1, Dio3, Osgin1, Vdac3, Pdrg1, Tmed7, Dot1l, Sert1, P4ha2, Eif4e, Sars1, Ube2j1, Retreg1, Cnppd1, Pmpca, Myh9, Sgta, Anp32a, Txnip,
Tln1, Kcna2, Ifrd1, Ybx3, Prelid1, Eif4a1, Ndrg1, Flna, Apoa5, Emc3, Ldha, Papola, Gc, Ppp1r14a, Tmem43, Hp, Rab11a, Arl6ip5, Ppp2r1b, Ube2f, Selenow, Lcn2, Prps1, Ptpn11, Amfr,
Glod5, Zwint, Sms, Psmd12, Dstn, Ccn2, Hikeshi, RGD1561181

Down-regulated or lower (317):
A2m, Abcb11, Acaa2, Acadl, Adh1c, Adi1, Adora3, Adss2, Adtrp, Agrn, Aifm1, Akr7a3, Aldh3a2, Ang, Apoa1, Apoe, Atp5f1a, Atp5f1c, Atp5f1d, Atp5mc1, Atp5mc3, Baat, Bcas2, Bckdhb, Bola1,
Btg2, C13h1orf115, C18h18orf32, C1qbp, C2, C4bpa, C5h1orf174, C9, Cacybp, Calm3, Cavin3, Ccl2, Ccz1, Cd14, Cd1d1, Cd302, Cdc42, Cdh17, Cdo1, Cebpd, Cfap20, Churc1, Cldn3, Clu, Cmbl,
Cmc1, Cog2, Cops6, Cops9, Copz1, Cox7a2l, Cp, Cpb2, Cpne3, Creld2, Cryab, Cstb, Cth, Ctsc, Cxcl1, Cxxc5, Cyb5a, Cyp1a2, Cyp2c22, Dalrd3, Ddx54, Ddx6, Decr1, Dnaja2, Dnase2b,
Dpp4, Dram2, Dusp3, Dync1li2, Ebpl, Eef2, Ei24, Eif4ebp1, Eif5, Enpp3, Epcam, Ephx1, Esd, Etf1, Fabp7, Fbxo9, Fkbp11, Fth1, Fundc1, G0s2, Gars1, Gbe1, Gclc, Gclm, Gda,
Gdi2, Gldc, Glul, Glyatl2, Gpx2, Grhpr, Gsta2, Gsta3, Gusb, Gypc, Hadh, Hcfc1r1, Hdhd5, Herc4, Hhex, Hmga2, Hmgn1, Hmgn3, Hmox1, Hprt1, Hrg, HSD3B, Hspa5, Hspa8, Hspe1,
Iah1, Iftap, Inpp5f, Isyna1, Itih3, Kansl2, Kgd4, Lage3, Lamp1, Lamtor2, Lamtor4, Laptm4b, Larp7, Lcat, Ldhal1, Lhpp, LOC100910973, LOC120101643, LOC685548, Macir, Mal2, Manba, Manf, Mapk6, Mbd3,
Mdh2, Mgmt, Mgst1, Mpc1, Mrfap1, Mrpl16, Mrpl17, Mrpl32, Mrpl41, Mrpl43, Mrpl53, Mrps12, Mrps14, Mrps16, Mrps23, Mrps30, Mrps33, Mrps5, Mrps7, Mtmr11, Nap1l4, Ndufa3, Ndufa5, Ndufb5, Ndufb8,
Nfe2l2, Nipsnap3a, Nme1, Nme2, Nme3, Nqo1, Nr1h3, Nr2f6, Nrep, Nudt21, Oas1k, Orm1, Osbpl9, Pabir1, Pacc1, Pah, Pbld1, Pcbp1, Pdia3, Pdia4, Pecr, Perp, Pfdn1, Pgap6, Pgcka1,
Pigr, Plaat3, Pmvk, Pnrc1, Popdc2, Ppa1, Ppp1r3c, Ppp2ca, Ppp3ca, Prdx1, Proc, Psat1, Psma2, Psma4, Psma5, Psma6, Psmb10, Psmb9, Psme1, Psme2, Ptcd3, Ptgr1, Puf60, Rab17, Rab29,
Rab5if, Raly, Rarres2, Rbp1, Rbpms2, Rcl1, RGD1563521, RGD1564906, RGD1565157, Rnasek, Rnf130, Rnf5, Rnf7, Rnls, Rpl23, Rpl32, Rpl6, Rps10, Rps11, Rraga, Rrp7a, S100a10, S100a16, Samm50, Sc5d,
Sdf2l1, Sdhb, Sec11a, Selenbp1, Selenof, Selenop, Serbp1, Serpina10, Sf3b2, Shfl, Skic8, Slc22a18, Slc40a1, Slc4a4, Snrpel1, Srd5a1, Ssna1, Stbd1, Stmp1, Sub1, Sult1a1, Tacr1, Tardbp, Tbca, Timm23,
Tm4sf4, Tmem147, Tmem175, Tmem176a, Tmem205, Tmem223, Tmem50a, Tmt1a, Tomm22, Tpd52l2, Tprg1l, Tpt1, Tram1, Trap1, Trappc1, Trim27, Trir, Trpc4ap, Tsc22d1, Tsen34, Tst, Txn1, Ube2b, Ube2l6, Ube2r2,
Ubl3, Ugdh, Upb1, Uqcrc2, Urah, Usp18, Usp5, Vkorc1, Vps29, Wbp2, Wdr83os, Xylb, Yipf5, Ypel3, Ywhah, Zfand6, Zfp36l1
